Organism: Homo sapiens
Source: Harmonizome dataset LINCS L1000 CMAP Signatures of Differentially Expressed Genes for Small Molecules
Set type: small molecule perturbation
Association: gene-small molecule associations by differential expression of gene following small molecule perturbation
Measurement: gene expression by L1000 assay

Increased expression (23):
AKR1C1, AKR1C2, AKR1C3, ANXA4, CAPG, CCNG2, CD55, CD9, CDH1, CETN2, DSP, EIF5A, G6PD, HERPUD1, HSP90B1, IGFBP7, IGHM, LGALS1, LYZ, RAB2A, TLE1, TNFSF10, ZNF589

Decreased expression (32):
ACSL5, CDC7, CEACAM1, CEACAM5, CHD7, CLEC11A, COL3A1, CYP1B1, E2F2, EIF5, EREG, F13A1, FKBP11, ITPR2, KRT23, LEF1, LMO3, MAFF, NELL2, PTN, SCG5, SCGB1D2, SCGB2A1, SCGB2A2, SERPINB2,
SLC25A13, SLC4A4, SNAP25, SPRED2, STEAP1, TIPARP, ZDHHC6

Gene list: BRD-K48488978_YM-201636_MCF10A_3_h_3.33_um
